CRCGN017_MCF10A.TP53.M_24H:J18
Homo sapiens, Harmonizome dataset Carcinogenome Chemical Perturbation Carcinogenicity Signatures

p,p'-dichlorodiphenyl sulfone 11.2 um perturbation at 24 h in MCF10A.TP53.M (Carcinogenome)

Set type: small molecule perturbation
Association: gene-small molecule perturbation associations by differential expression of gene following small molecule perturbation
Measurement: gene expression by L1000 assay

Increased expression (8):
PACSIN3, APBB2, ADAM10, SLC25A13, RPL39L, MCUR1, FCHO1, TCFL5

Decreased expression (5):
CD44, RGS2, TRIB3, CANT1, HEATR1
